BRAF CPC014 HEPG2 6H:BRD-K01253243-001-01-4:10
Homo sapiens, KEA3, L1000FWD kinase drug targets library

Content: genes that change under drugs that target the kinase (L1000)

Genes (427):
C1QB, LDHB, PSENEN, PITX1, SQLE, TMEM158, HK2, SLC16A7, ARHGEF2, VDAC1, PIP, LMO2, POSTN, CCNA1, GBP2, ISG20, PBX3, SRI, CHST15, TXNDC9, ITGAM, SPRY1, ARHGAP29, CASP7, PSAP,
TP53I3, PDE4A, LPAR6, NIPBL, FRZB, DUSP3, PLAAT3, IFITM3, PYCARD, CCND1, HOXA5, JUND, DEFA4, CEACAM1, HBEGF, ZFP36L1, LAMB3, SLC3A2, AK2, MAP2K3, DPYD, ARMCX3, IRF4, DEPTOR, SLC2A3,
SLC38A4, PCDH9, TYROBP, NTRK2, MCOLN1, DUSP5, HHEX, CCNE2, CRIM1, TPD52, TSC22D2, TMEM176B, JAM2, PHYH, LXN, ALOX5, KCNJ16, HAUS3, PEA15, IGFBP1, C7, LOXL2, GPRC5A, ESR1, MALT1,
SH2B3, MEIS2, ATXN1, PLK2, EPCAM, ACAA1, HMGCR, APOBEC3A, RAD21, IFITM2, CKAP4, POLD4, LSS, INSIG2, ALDH3B2, SERPIND1, FABP6, DAB2, EGR1, TMEM97, BEX3, ICAM1, KRT23, PHLDA2, CYB5R2,
COL6A3, CD44, NDRG2, PCCB, MTSS1, GUSB, POLR2I, NINJ2, GPX2, ARG2, CPOX, SREBF2, NAP1L1, CADM1, IER3, CXCL8, BCL11A, NDRG1, AREG, KRT4, MSMO1, PIK3IP1, SYNGR2, POU2AF1, ITGB1BP1,
PLPP1, AGTR1, CD55, CTSH, TTC3, SPINK1, RCBTB2, TFPI2, FDX1, NVL, RAB40B, KLF6, NPY1R, SLC16A6, COL14A1, TGM2, PLPP3, CRABP1, HEY1, NT5E, MT1HL1, FAM107A, GATM, S100A8, FADS1,
POR, SNAI2, PPIB, RHCG, FDFT1, SERPINB9, RNF144A, EFHD1, NNMT, PITRM1, VWF, SLC5A3, GNG11, RGS4, CEACAM8, PTGER4, TLE1, SERPINE2, SEMA3A, RRP12, LMNA, CD24, CXCL12, HBD, TRIB2,
ANKRD10, PCDH17, MYO1B, MOCOS, NET1, ACKR3, PPP1R13B, ASPA, GPM6B, PLS1, MAF, HBE1, NOP16, PTOV1, EXOC2, GBP1, NFE2, TGFBI, SFRP4, FST, KRT1, SLPI, DUSP6, COL3A1, SPRED2,
CHMP2B, SLC4A4, NIP7, JAG1, ALDH1A1, GLRX, GMFG, DDX17, REEP1, SPRY4, ACOX2, VIM, PLPP2, FXYD6, FMOD, ARHGDIB, SCEL, CSRP2, PRSS12, IRS1, MATN2, AKR1C1, UPK1B, CNN3, ZW10,
TSPAN5, CD200, CRNN, EPM2AIP1, GALNT11, ADORA2B, PTP4A3, BCAS1, LGALS3, BZW2, PAIP1, BCHE, VSNL1, GUSBP3, S100A12, KIFBP, PI4KB, KRT15, TLR4, IGFBP4, EIF4G3, LMO3, TESC, RPS5, FUT8,
HES1, CHI3L1, AMPD2, BCL7B, SAT1, NLGN4X, COXFA4L2, PLBD1, PTGDS, SERPINE1, STK39, RAD51C, PPIF, HOXC6, SPRY2, DDX18, SRC, SIDT1, LGR5, KRT18, DUSP22, CST3, KLHL24, HMGCS1, PCOLCE2,
LOX, MS4A1, EEF1D, SPOCK2, CCL17, ZNF586, VAT1, FBP1, AQP1, TM9SF3, SLC5A6, CPB1, FXYD5, TSPAN15, LEF1, TAGLN2, AQP3, DHCR7, TCF4, PCK1, QKI, EID1, CST6, PDLIM5, TM4SF1,
VCAM1, CDA, SC5D, ADM, PDGFA, GALC, CAMK2N1, GSAP, PRUNE2, PTX3, STK10, RND3, FDPS, IGF2BP3, LEFTY1, MT1X, RDX, HSD17B7, APOB, RAD23B, KRT19, PPBP, FGG, RAB31, CD99,
FABP7, TCEAL9, UXS1, MYB, DPT, PUDP, SCD, MEF2C, SFN, HBS1L, EIF2S1, NCAM1, PHLDA1, SHTN1, CCDC86, HOPX, CANT1, TMEM45A, HAL, ITGA6, MT1E, SPART, PLAUR, DDIT4, WDR3,
EIF2S3, TGM1, AZGP1, FLRT3, MAGEB2, SLIT2, CEMIP, SESN1, SLC25A15, NFE2L3, AKAP12, SUV39H1, MACF1, AUTS2, CCL20, BCL2L1, PTN, SLURP1, SLC7A11, S100A10, FOSL1, ADAM19, TCTN1, LIF, MGAT4B,
IFITM1, COL1A2, KRT7, TFAP2B, CRISP3, CPD, TACSTD2, SELENBP1, ZIC1, APOA2, CD9, PIK3R1, CYP51A1, DNAJC12, GPRC5B, MT1G, FADS2, FOLR1, TFPI, HSPA1A, VPS13C, SOCS1, ATP6V1D, GPM6A, SERPINB1,
SERPINA1, MTCL1, PSPH, DHRS2, ARPP19, AHSG, TNFRSF11B, SYNE3, SPINT2, IDI1, PSTPIP2, IL32, SLC6A8, PCP4, YBX1, DSTN, INPP1, MDN1, HK1, SPINK5, ETV5, HMGCS2, NETO2, COL5A2, CD52,
PLTP, PLP1
